CPC012 HT29 6H-mls-0435555.0001-10.0
Homo sapiens, Enrichr library LINCS L1000 Chem Pert

Set type: genes differentially expressed after treatment with a drug or compound
Resource: https://clue.io/

Up-regulated or higher (28):
ADH5, BATF, C5, CDH3, CMPK1, CNTN1, DICER1, DSG2, EMC7, ENTREP3, GPR107, GRIK1, HMBS, HOMER2, HSP90B1, HSPH1, IGHM, NHLRC2, NRG1, PHGDH, RFX1, RIMS2, RNASEH2A, SLC30A10, SLC38A6,
TRIM13, ZNF586, ZNF783

Down-regulated or lower (3):
ADRA1A DRD1 FRS2
